Gene list: GSE147876,GSE147877 4 V 3 ENZALUTAMIDE HUMAN
Species: Homo sapiens
Database: Enrichr library RummaGEO DrugPerturbations 2025
Study: GSE147876, GSE147877
Set type: genes differentially expressed after treatment with a drug or compound
Resource: https://rummageo.com/

Up-regulated or higher (537):
POLA2, BEX2, CYBC1, BABAM2, SLC25A40, TMEM9, MCM10, MKKS, RAB39B, UBL4A, TXN2, PEG10, UQCRH, MMS22L, SMIM10L2B, GAGE12G, UBR4, PLCB1, MTX1, TUBE1, DTX3, KIF1A, SUV39H2, LRRN2, GLUL,
PCIF1, NUDT11, APOO, E2F2, CLSPN, JADE3, SNX17, MPP2, PLEKHA8, STXBP5L, TGOLN2, SIPA1L2, KLK2, GAGE12F, FAM111B, RPIA, RMP64, S100P, TRMT61B, FBXO5, TLCD3B, TTYH2, ESRRA, RPL35A, NECTIN3,
MTHFD1L, FZD8, PRAME, IAH1, FZD6, SLIRP, SLC41A1, LY6E, RMDN3, CLDN7, BAX, RPS21, EPB41L2, MIPOL1, FUNDC2, SNRPG, RPS27A, RPS20, TAF1, SENP5, MAGEA12, LOX, SDC1, TCOF1, CCDC22,
SLC5A6, SCML2, PRPF8, ATP1B1, CDCA4, SLC1A4, POLR1A, LMAN2L, GRIN2C, ATRAID, SMC1A, SELENON, UQCC2, SYT4, RPL15, NENF, TRMT112, LBR, ZMAT1, DNA2, DKC1, ASNS, MAGEA6, PFN2, RNF103-CHMP3,
TMEM203, ALDH7A1, ERO1B, NUP160, RTL5, ETF1, CKS1B, LONRF3, SLC18B1, NUDT1, EEF1B2, RPL39, CORO2A, HMGCS2, TMEM18, TMEM125, AJUBA, GHDC, MCUB, TOP2A, NASP, ZNF232, FXYD3, IFT25, TNFAIP2,
SP6, RRM2, ZNF32, NMD3, SIX4, SLC10A3, TOPBP1, PELI2, NUP85, TRIB3, SMOC2, PTPRU, UHRF1, CENPB, PAX1, PDE2A, DTD1, ADIRF, MMD, SNRPB, IQGAP3, FAM110B, TP53I3, HPGD, DDOST,
TVP23C-CDRT4, E2F8, SLC25A5, TP53, PTPN9, CHST14, RAD51C, CEP85, PRDX4, TMTC1, MCM8, PRNP, PODXL2, PLS3, SFT2D1, RPLP1, UGT2B15, TEX261, MEST, CNIH4, GASK1B, IFIT5, H3-3B, SUV39H1, RDH14,
LRP8, UGT2B17, GABRA5, LRRC8D, STMN1, SLC35B1, HPSE, E2F1, MTFR1L, CRIM1, HMGN2, ABLIM1, ITPRID2, F8, C3orf70, ARHGEF19, PRDX1, IPO9, HIKESHI, MGME1, POGK, SNRNP200, AMIGO1, PTGFRN, CGREF1,
ESPL1, PRAG1, ZNF385B, IVNS1ABP, ARHGAP31, HTRA1, MATCAP2, POLE4, EDA, HMGB3, ZNF165, GMCL1, PNMA3, LGALS8, MYO19, ZDHHC18, ADARB2, ALDH2, EIF3I, RSRP1, IL13RA1, SMAD3, NAT8, FANCI, CD47,
PRPS2, SLC4A8, MED8, PORCN, RPL36A-HNRNPH2, SH2D3A, TTF2, CCT7, RPP25, PBK, GSDME, KLF3, TRIB2, NPHP4, APEX2, DENND2B, PLAAT3, CDON, CBX2, ZDHHC4, HUNK, C1QL1, CASP8AP2, SPART, CHPT1,
SEL1L, ERMP1, MYBL1, INPP5B, CAPZB, RHOB, MICOS10, SMYD5, RPN1, AGBL5, CDC7, TMEM98, DHX36, ALMS1, ENO2, UGT2B11, ZNF592, MAGEA3, UBE2T, KLHL1, WDHD1, MYO1B, DYNC2I2, PDIA6, NOVA1,
GGH, PPIH, TXLNG, PITPNM3, ENHO, ZNF703, USP36, MED14, NAA10, RPL22, PHF10, UBB, GSTM2, EIF2AK2, ACTG1, ASPH, GSTT2B, AMPD1, RFC4, NFASC, GEMIN4, MECP2, SMC4, NREP, NDUFAB1,
TMCC2, ANP32E, MRPL18, NXT1, GGCX, NPC1, HADHA, LAGE3, CLDND1, KCNQ1, RPSA2, SLC25A36, THNSL2, SEMA4F, UXT, HSPB7, DUSP12, ZC4H2, RTKN, GRHL1, RND3, RNASEH1, DUSP9, CTNNBIP1, CCNB1IP1,
HACD3, RIMS4, PHGDH, SNX10, RGS7BP, KIF5A, IGFBP5, PYCR1, POLD3, PDIA4, IRAK1, PHC2, PSMB2, RBM11, RAD51, APH1A, PHTF1, ADCY8, BAMBI, CCT4, GSTO1, HSPH1, HMGB2, RPS12, ULBP2,
KPNA7, ARRB2, PARP2, ACOD1, CSPG5, DNAJC6, HS6ST2, GALNT15, FCGRT, YARS1, SETDB1, HSP90B1, SF3B6, NSD2, DERPC, B4GALNT1, MAGEA10, FDPS, TMEM258, PHKA2, HTRA2, GOLIM4, SORL1, WNT5A, KRTCAP2,
FN1, HEATR5B, LDLRAP1, TAFAZZIN, FXYD5, STAT5B, PIP5K1A, PHF19, UBE2L6, CCDC18, KIAA0040, PLAAT1, SLC39A1, TCEAL2, DOK4, UGP2, PRKAA2, UBE2E3, XAGE1A, CENPO, HDAC1, RPN2, RIMS1, PEA15, FIGNL1,
RPS7, KCNAB2, ZDHHC9, TAFA5, ARAP3, CCDC169-SOHLH2, KIF16B, CRTAP, OGDHL, GJD3, PGM1, CHSY3, TXLNA, TRAPPC3, EPHB3, NSD3, ITGB1BP1, EDEM1, DTL, FBLN1, UBL5, ZNF672, CDC6, RTKN2, NUP210,
LGR4, MCFD2, CCT3, KIF2C, CDC42EP1, RPS8, STXBP5, CHRDL1, IRF2BP2, TMEM107, SLC29A2, KLF5, YBX2, MRC2, PGK1, NAA40, RPS27, MAFG, GABRE, GABRA3, SCCPDH, VAMP8, CKMT1B, NDUFA1, CENPI,
ARHGEF39, ZDHHC23, ZNF496, PRAC1, CKMT1A, ICMT, PDZD4, SERPINH1, P3H3, ACAA2, ATP6AP2, TAF9B, FKBP1A, ILF2, PRDX5, KLF13, SSR2, NFATC4, ACADM, LRRC31, P4HA2, APBB1, DCLRE1B, TFDP1, SORBS1,
GLB1L2, HINT1, KHNYN, ARMCX4, ARPC5, PRDM13, RPL31, ZNF514, PIR, GPATCH11, BUB3, SLC25A15, RCC1, TMEM106C, RNF168, CTSC, PNRC2, REEP4, MAN1C1, RBM3, NFRKB, POGLUT1, CD99L2, LIN7A, RFWD3,
IQCB1, QKI, RTN4RL1, PPIA, TMEM185A, LTBP1, ANKRD29, SLC35D1, MCM7, INTS3, ADAP1, OTULIN, KCNJ12, TBC1D2B, E2F7, GPX8, DYM, HADHB, IMMT, ULBP1, CDH19, LMO4, UCK2, USP28, ATP5MC1,
THRA, PCK2, TOMM7, FUCA2, E2F6, MRPS15, FANCG, STIL, RER1, MAGED2, IGSF8, TCP1

Down-regulated or lower (486):
AASS, ABAT, ACADSB, ACKR3, ACLY, ACSF3, ACTRT3, ADAM18, ADAM9, AFF1, AFF3, AFF4, AGPAT3, AIDA, AKAP8, AKAP8L, AKAP9, ALDH5A1, ALDH6A1, ALDOC, ALPK3, AMACR, ANK3, ANKRD13A, ANKRD52,
ANO7, AP1B1, AP1S1, AQP3, ARCN1, ARG2, ARHGAP10, ARHGAP35, ARID2, ARL6IP4, ASMTL, ASPHD1, ATOSA, ATP13A1, ATP9B, AZGP1, BAG2, BAIAP2, BANK1, BAZ2A, BBS4, BCL2L13, BCL6, BCR, BDP1,
BHLHA15, BICDL2, BLOC1S6, BMPR1B, BMPR2, BRPF3, C19orf18, C1QTNF6, CA12, CAB39L, CADM1, CALD1, CAMKK2, CAPRIN1, CASP8, CBFA2T2, CC2D2A, CCDC122, CCDC159, CCDC85C, CCND1, CCNI, CDC42BPB, CDK19, CDK8,
CDKN2A, CELSR1, CES2, CFAP69, CFDP1, CHD3, CHD6, CHD9, CHDH, CIAO3, CIRBP, CKB, CLCN3, CLDN8, CLIP1, CLSTN1, CLU, CMAS, CNKSR3, CNNM1, CNOT1, COBLL1, COG8, COL3A1, CPEB4,
CPLANE1, CSMD1, CSRNP3, CTCF, CTNNA1, CTSB, CUX1, CYP4V2, DAAM1, DAPK3, DCAF6, DDX3Y, DGKH, DGLUCY, DHRS2, DHRS7, DHX38, DIDO1, DIP2A, DIP2B, DNAJC1, DNAJC4, DNASE1, DNASE2B, DOCK4,
DPP4, DSCAM, DSPP, DST, DUSP16, DYRK1B, EARS2, ECPAS, EEF2K, EFNA5, EFS, EGF, EIF4B, EIF4EBP2, EIF4G1, ELOVL5, EME2, ENDOD1, EPHA3, EPHA6, EPHX2, EPPK1, ERBB3, ESRP2, EXPH5,
FAM111A, FAM120A, FAM237B, FAT1, FBXL17, FBXO7, FLCN, FLNB, FOLH1, FOXA1, FOXN3, FOXO3, FRK, FTO, FYRD1, FZR1, GASK1A, GATC, GATD3, GHR, GIGYF2, GLG1, GNG5, GNPDA1, GOLGA3,
GOLGA4, GOLGB1, GOLM2, GPR158, GPRIN2, GSE1, GSPT1, GSR, GTF3C1, GTPBP1, GUCY1A1, GUCY1B1, H1-0, H2AC11, H2AJ, H2BC11, H2BC12, H2BC21, H2BC4, H2BC5, H4C15, HCN2, HDLBP, HELZ, HIP1R,
HIPK2, HIVEP1, HOGA1, HOXB13, HSD3B7, IGF1R, IGF2R, IL1RN, IL6ST, ILF3, IYD, JMJD1C, KCNMA1, KCNN2, KDM4B, KDM5D, KIF5B, KIFC2, KMT2C, KMT5A, KRT8, KRTAP11-1, LAMA4, LARP4B, LDHB,
LIMCH1, LNX2, LONP2, LPCAT3, LPP, LRBA, LRP12, LRRFIP1, LUZP2, MAGI3, MAML3, MAP1B, MAPK13, MARVELD1, MATN2, MBNL2, MCCC1, MCM3AP, MCTP2, METTL14, MIA3, MICALL2, MINDY1, MLEC, MLPH,
MLXIP, MMAB, MMP16, MPG, MPV17L, MRPS27, MRTFB, MTCL2, MYCBP2, MYH10, MYH9, MYL6, MYO10, MYO1E, MYO6, MYRIP, NAALADL2, NCAM2, NCOA7, NCOR1, NDUFV3, NEBL, NECAP1, NEDD4L, NETO1,
NFAT5, NFKB1, NIBAN1, NIBAN2, NOSIP, NPIPB3, NPIPB5, NPIPB7, NRIP1, NUMA1, NUP188, NUP93, NXF2, OR51E1, OR56A4, OS9, OSBP, PAIP2, PALS1, PARP10, PARP4, PDCD4, PDLIM5, PEG3, PGAM5,
PHF12, PHF3, PHKB, PIEZO1, PLA2G12A, PLA2G4F, PLCB4, PLEC, PLEK2, PLEKHH1, PLIN3, PLK2, PLPP1, PNPLA7, POLR3E, PPFIA2, PPIL2, PPP1R12A, PPP3CA, PRKAA1, PRKD1, PRRC2B, PRUNE2, PTK2B, PTPRM,
PTPRS, PURA, QRFPR, R3HDM2, RAB18, RAB3D, RAB5B, RAB7A, RABEP2, RANBP10, RANBP3L, RBM47, RDH11, REPS2, REX1BD, REXO2, RNF10, RNF207, RORC, RPGRIP1L, RPL14, RPL6, RPL9, RPS4Y1, RSF1,
RSL1D1, RTL10, RTL6, SBNO1, SCARB1, SEC24B, SEC31A, SECISBP2L, SEL1L3, SELENBP1, SEPTIN11, SERINC3, SERPINB6, SETD7, SFSWAP, SLC10A7, SLC11A2, SLC12A6, SLC16A14, SLC22A23, SLC25A16, SLC25A4, SLC2A12, SLC39A7, SLC39A8,
SLC44A2, SLC44A4, SLC6A4, SLC6A6, SLC7A5, SLFN5, SMAD1, SMARCA2, SMARCA4, SMARCC1, SMIM3, SNAP29, SNRNP35, SNTB2, SNUPN, SOWAHB, SOX4, SPATS2, SPECC1, SPECC1L, SPON2, SPRYD4, SPTBN2, SRSF5, ST3GAL1,
STAP2, STAT3, STAU1, STEAP1, STEAP1B, STEAP2, SUDS3, SUGP2, SUOX, SUPT5H, SYBU, SYNJ2BP, SYNRG, SYTL2, TANC1, TAOK3, TAPBP, TARS3, TBC1D30, TBC1D9, TBL1XR1, TBL1Y, TENM1, TENT4B, TERF2IP,
TET2, TFPI, THRB, TIMM50, TJP1, TLCD2, TLK1, TM7SF2, TMEM131L, TMEM192, TNPO2, TNRC18, TNRC6B, TOM1L2, TOX4, TPD52L1, TRAPPC11, TRIM14, TRIM26, TRIM68, TRPM4, TRPS1, TTC3, TTC6, TULP4,
TUSC3, TWIST1, UBE2L3, UQCRC2, UQCRFS1, USP32, USP54, UTRN, VASP, VEZT, VGLL4, VPS4A, VRK3, WSB2, XPNPEP3, YLPM1, YTHDF3, YWHAE, ZBTB38, ZBTB43, ZC3H12A, ZC3HAV1, ZFHX3, ZMYND8, ZNF217,
ZNF43, ZNF462, ZNF506, ZNF512, ZNF528, ZNF544, ZNF552, ZNF605, ZNF616, ZNF714, ZNF793
